Organism: Homo sapiens
Source: Enrichr library LINCS L1000 Chem Pert
Set type: genes differentially expressed after treatment with a drug or compound
Resource: https://clue.io/

Up-regulated or higher (200):
AASS, ABCC6, ABLIM1, ACKR4, ADAMTS7, ADCYAP1, ADSL, AKR1B1, AMACR, AMDHD2, ANGPTL2, ANKRD10, ANKRD17, ANKRD36BP2, ANXA4, AP2S1, APEH, APMAP, APOE, APOO, APOOL, AQP1, AQP8, ARG2, ARHGAP33,
ARHGAP35, ARHGEF3, ARID4B, ARID5B, ART1, ATAD3A, ATP11A, ATP1A1, ATP2B2, ATP5F1D, ATPAF2, ATXN10, AURKA, BAG4, BAP1, BCLAF1, BECN1, BHLHE40, BTN2A2, C11orf71, CA14, CALU, CAPN10, CCDC59, CCL25,
CCND2, CCR9, CD44, CDC14B, CDC20, CDK11A, CDKN1C, CENPF, CEP104, CERS4, CGGBP1, CHD8, CHI3L1, CKB, CLCN7, CLDN7, CLN8, COMMD10, COPZ2, CPSF6, CREB1, CREB3L1, CYB561, CYTH1, DCTD,
DGKA, DHRS7, DSN1, DYSF, ECH1, EGF, EGFR, EHD2, EI24, EIF1AX, EIF4E, EIF4EBP2, ELF5, EMC7, EN1, EN2, ENPP1, EPB41L2, ERAP1, ETS2, EVL, EZH2, FAIM, FAM149B1, FBXL12,
FGF6, FLAD1, FMO2, FRY, FUT6, FUT7, FZD3, FZD8, GABRA4, GABRB3, GALNS, GALNT2, GAPVD1, GARRE1, GART, GCAT, GCFC2, GGA2, GGCX, GIN1, GINS2, GNAL, GNAT1, GOLGA2, GPC1,
GPR107, GTF2E2, GUCA1A, GUCA1B, GUCY1B1, H2BC4, HADH, HADHA, HCFC2, HFE, HLA-C, HLF, HNF4G, HNRNPAB, HOMER2, HOPX, HSF1, IFNA2, IPO4, IPO9, ITGA4, KCNK1, KDELR3, KIF20A, LAMA2,
LAMB1, LAP3, LHCGR, LINC00597, LMCD1, LOXL3, LRPAP1, MAMLD1, MCF2L, MOG, MPC2, MYOZ2, NABP1, NOX4, NPC1, NPM1, OPLAH, OSGIN1, OXA1L, P2RY13, PAN2, PGM5, PHKB, PKP3, PNP,
PRCP, PRKAR1A, PRKAR1B, PRKAR2A, PTPRF, PWP1, RAC2, RAD50, REG1CP, RNF167, SH3BP5, SLC35A1, SORBS3, SOWAHC, SPACA9, STUB1, SYK, TAF1A, TCP10L3, TLCD3A, UBQLN2, UGCG, UTP14A, ZNF318, ZW10

Down-regulated or lower (112):
- BIRC2 (baculoviral IAP repeat containing 2)
- FLT1 (fms related receptor tyrosine kinase 1)
- GJD2 (gap junction protein delta 2)
- INF2 (inverted formin 2)
- GTF3A (general transcription factor IIIA)
- SATB1 (SATB homeobox 1)
- DNASE2 (deoxyribonuclease 2, lysosomal)
- APOA1 (apolipoprotein A1)
- IDUA (alpha-L-iduronidase)
- DNAJC6 (DnaJ heat shock protein family (Hsp40) member C6)
- ERAL1 (Era like 12S mitochondrial rRNA chaperone 1)
- WASHC3 (WASH complex subunit 3)
- ELAVL4 (ELAV like RNA binding protein 4)
- CRTC3 (CREB regulated transcription coactivator 3)
- GRID2 (glutamate ionotropic receptor delta type subunit 2)
- HHLA1 (HHLA1 neighbor of OC90)
- CRY2 (cryptochrome circadian regulator 2)
- COPB2 (coat protein complex I subunit beta 2)
- GTF2IRD1 (GTF2I repeat domain containing 1)
- ZSCAN2 (zinc finger and SCAN domain containing 2)
- XK (X-linked Kx blood group antigen, Kell and VPS13A binding protein)
- CLEC2B (C-type lectin domain family 2 member B)
- DNPH1 (2'-deoxynucleoside 5'-phosphate N-hydrolase 1)
- PTPRC (protein tyrosine phosphatase receptor type C)
- FZD9 (frizzled class receptor 9)
- ADCK2 (aarF domain containing kinase 2)
- ITGBL1 (integrin subunit beta like 1)
- EPS8L2 (EPS8 signaling adaptor L2)
- KANSL1L (KAT8 regulatory NSL complex subunit 1 like)
- H2BC8 (H2B clustered histone 8)
- ITSN1 (intersectin 1)
- ACAA1 (acetyl-CoA acyltransferase 1)
- CRYBB1 (crystallin beta B1)
- TOX4 (TOX high mobility group box family member 4)
- PPP1R12B (protein phosphatase 1 regulatory subunit 12B)
- CCN1 (cellular communication network factor 1)
- SPRED2 (sprouty related EVH1 domain containing 2)
- AFF1 (ALF transcription elongation factor 1)
- ADAMTS9 (ADAM metallopeptidase with thrombospondin type 1 motif 9)
- SHLD2 (shieldin complex subunit 2)
- NAV2 (neuron navigator 2)
- BRD4 (bromodomain containing 4)
- KDR (kinase insert domain receptor)
- ALDH9A1 (aldehyde dehydrogenase 9 family member A1)
- ATP8B2 (ATPase phospholipid transporting 8B2)
- CENPC (centromere protein C)
- TRIM2 (tripartite motif containing 2)
- CLEC1B (C-type lectin domain family 1 member B)
- CUL9 (cullin 9)
- CEP97 (centrosomal protein 97)
- FEV (FEV transcription factor, ETS family member)
- PTGDR (prostaglandin D2 receptor)
- ATP5PO (ATP synthase peripheral stalk subunit OSCP)
- KNOP1 (lysine rich nucleolar protein 1)
- EIF3M (eukaryotic translation initiation factor 3 subunit M)
- AGGF1 (angiogenic factor with G-patch and FHA domains 1)
- B4GALT7 (beta-1,4-galactosyltransferase 7)
- LINC01565 (long independently transcribed non-coding RNA 1565)
- ALG12 (ALG12 alpha-1,6-mannosyltransferase)
- ING1 (inhibitor of growth family member 1)
- DVL1 (dishevelled segment polarity protein 1)
- AJAP1 (adherens junctions associated protein 1)
- CLUL1 (clusterin like 1)
- COPS2 (COP9 signalosome subunit 2)
- PIH1D1 (PIH1 domain containing 1)
- DTX2 (deltex E3 ubiquitin ligase 2)
- DHRS2 (dehydrogenase/reductase 2)
- BRD3OS (BRD3 opposite strand)
- GTF2I (general transcription factor IIi)
- IGHM (immunoglobulin heavy constant mu)
- DYNLT3 (dynein light chain Tctex-type 3)
- PVR (PVR cell adhesion molecule)
- ITCH (itchy E3 ubiquitin protein ligase)
- CCL18 (C-C motif chemokine ligand 18)
- C2orf68 (chromosome 2 open reading frame 68)
- CEND1 (cell cycle exit and neuronal differentiation 1)
- NR2F6 (nuclear receptor subfamily 2 group F member 6)
- PRUNE1 (prune exopolyphosphatase 1)
- NR2E3 (nuclear receptor subfamily 2 group E member 3)
- RETREG2 (reticulophagy regulator family member 2)
- TIMM22 (translocase of inner mitochondrial membrane 22)
- EVA1B (eva-1 homolog B)
- PPP1R13L (protein phosphatase 1 regulatory subunit 13 like)
- NOSIP (nitric oxide synthase interacting protein)
- ADAM17 (ADAM metallopeptidase domain 17)
- NPBWR2 (neuropeptides B and W receptor 2)
- EML3 (EMAP like 3)
- FAM135A (family with sequence similarity 135 member A)
- AGPAT2 (1-acylglycerol-3-phosphate O-acyltransferase 2)
- NPHS2 (NPHS2 stomatin family member, podocin)
- ADAR (adenosine deaminase RNA specific)
- CASC3 (CASC3 exon junction complex subunit)
- CHN2 (chimerin 2)
- DOCK6 (dedicator of cytokinesis 6)
- NRSN2 (neurensin 2)
- BBLN (bublin coiled coil protein)
- ALDOA (aldolase, fructose-bisphosphate A)
- IL22RA1 (interleukin 22 receptor subunit alpha 1)
- BMAL1 (basic helix-loop-helix ARNT like 1)
- ADAM23 (ADAM metallopeptidase domain 23)
- ADD3 (adducin 3)
- HIC2 (HIC ZBTB transcriptional repressor 2)
- IL27RA (interleukin 27 receptor subunit alpha)
- CDC14A (cell division cycle 14A)
- RPL39L (ribosomal protein L39 like)
- RRN3 (RNA polymerase I transcription factor RRN3)
- ITGB3 (integrin subunit beta 3)
- ATF4 (activating transcription factor 4)
- CASKIN2 (CASK interacting protein 2)
- ACTL7A (actin like 7A)
- ATF7IP (activating transcription factor 7 interacting protein)
- CUL4B (cullin 4B)

Gene list: CPC002 HCC515 6H-BRD-K80348542-10.0
